# CRCGN016_MCF10A.TP53.M_24H:I03

Organism: Homo sapiens
Source: Harmonizome dataset Carcinogenome Chemical Perturbation Carcinogenicity Signatures
Set type: small molecule perturbation
Association: gene-small molecule perturbation associations by differential expression of gene following small molecule perturbation
Measurement: gene expression by L1000 assay

methoxychlor 11.22 um perturbation at 24 h in MCF10A.TP53.M (Carcinogenome)

Increased expression (15):
GPER1, BDH1, SNX11, TIAM1, AMDHD2, CCNA1, RPL39L, ACAA1, C2CD2, MCOLN1, SOCS2, DUSP2, H2BC21, EMX2, SKIC8

Decreased expression (16):
RNF167, CCNB1, CAB39, SNCA, MSN, HMGCR, UFM1, PFN1, SLC7A5, SLC9A8, HSPA8, TEX10, SLC25A46, TRIM36, ISOC1, KIZ
